Set: BRD-K50204028_-666_HEPG2_6.0_h_10.0_um
Species: Homo sapiens
Database: Harmonizome dataset LINCS L1000 CMAP Signatures of Differentially Expressed Genes for Small Molecules
Set type: small molecule perturbation
Association: gene-small molecule associations by differential expression of gene following small molecule perturbation
Measurement: gene expression by L1000 assay

Increased expression (56):
- EMP1 (epithelial membrane protein 1)
- TUBB6 (tubulin beta 6 class V)
- ETS2 (ETS proto-oncogene 2, transcription factor)
- PI3 (peptidase inhibitor 3)
- ARID5B (AT-rich interaction domain 5B)
- UCHL1 (ubiquitin C-terminal hydrolase L1)
- STK32B (serine/threonine kinase 32B)
- STK17A (serine/threonine kinase 17a)
- HMOX1 (heme oxygenase 1)
- TSKU (tsukushi, small leucine rich proteoglycan)
- CLDN4 (claudin 4)
- NKX3-1 (NK3 homeobox 1)
- DSG3 (desmoglein 3)
- CYP1A1 (cytochrome P450 family 1 subfamily A member 1)
- PXMP2 (peroxisomal membrane protein 2)
- ALDH1A3 (aldehyde dehydrogenase 1 family member A3)
- RCAN1 (regulator of calcineurin 1)
- IGLJ3 (immunoglobulin lambda joining 3)
- F3 (coagulation factor III, tissue factor)
- LMO4 (LIM domain only 4)
- TACSTD2 (tumor associated calcium signal transducer 2)
- SERPINE1 (serpin family E member 1)
- TXNRD1 (thioredoxin reductase 1)
- SERPINB4 (serpin family B member 4)
- SFN (stratifin)
- FKBP11 (FKBP prolyl isomerase 11)
- CYP1B1 (cytochrome P450 family 1 subfamily B member 1)
- IGLV1-40 (immunoglobulin lambda variable 1-40)
- TSPAN7 (tetraspanin 7)
- SPINK5 (serine peptidase inhibitor Kazal type 5)
- UGCG (UDP-glucose ceramide glucosyltransferase)
- GPM6B (glycoprotein M6B)
- HOPX (HOP homeobox)
- ID3 (inhibitor of DNA binding 3)
- SLC7A11 (solute carrier family 7 member 11)
- AKR1B1 (aldo-keto reductase family 1 member B)
- IGLV3-19 (immunoglobulin lambda variable 3-19)
- TNFAIP6 (TNF alpha induced protein 6)
- ABHD4 (abhydrolase domain containing 4, N-acyl phospholipase B)
- STEAP1 (STEAP family member 1)
- CNN3 (calponin 3)
- IGHM (immunoglobulin heavy constant mu)
- EFNB2 (ephrin B2)
- 1060P11.3
- HERPUD1 (homocysteine inducible ER protein with ubiquitin like domain 1)
- GCLM (glutamate-cysteine ligase modifier subunit)
- MAP2K3 (mitogen-activated protein kinase kinase 3)
- S100A9 (S100 calcium binding protein A9)
- RHCG (Rh family C glycoprotein)
- IGKV4-1 (immunoglobulin kappa variable 4-1)
- LPAR1 (lysophosphatidic acid receptor 1)
- FOSL1 (FOS like 1, AP-1 transcription factor subunit)
- SLAMF7 (SLAM family member 7)
- TRIM16 (tripartite motif containing 16)
- IGL (immunoglobulin lambda locus)
- SERPINB3 (serpin family B member 3)

Decreased expression (44):
- ADD3 (adducin 3)
- ADH1B (alcohol dehydrogenase 1B (class I), beta polypeptide)
- AHNAK2 (AHNAK nucleoprotein 2)
- AKAP1 (A-kinase anchoring protein 1)
- AMIGO2 (adhesion molecule with Ig like domain 2)
- APOA1 (apolipoprotein A1)
- ATP2A3 (ATPase sarcoplasmic/endoplasmic reticulum Ca2+ transporting 3)
- BEX4 (brain expressed X-linked 4)
- C7 (complement C7)
- CEBPA (CCAAT enhancer binding protein alpha)
- CEP70 (centrosomal protein 70)
- CPE (carboxypeptidase E)
- CYP4B1 (cytochrome P450 family 4 subfamily B member 1)
- DENND1B (DENN domain containing 1B)
- ENPP1 (ectonucleotide pyrophosphatase/phosphodiesterase 1)
- FGG (fibrinogen gamma chain)
- GAGE3
- GOLGA8A (golgin A8 family member A)
- GOLGA8B (golgin A8 family member B)
- KCNJ16 (potassium inwardly rectifying channel subfamily J member 16)
- KRT19 (keratin 19)
- LGR5 (leucine rich repeat containing G protein-coupled receptor 5)
- MAGEA3 (MAGE family member A3)
- NBEA (neurobeachin)
- NPY1R (neuropeptide Y receptor Y1)
- PAX6 (paired box 6)
- PBX3 (PBX homeobox 3)
- PCP4 (Purkinje cell protein 4)
- PCSK1N (proprotein convertase subtilisin/kexin type 1 inhibitor)
- PDE10A (phosphodiesterase 10A)
- PEG3 (paternally expressed 3)
- PNMA8A (PNMA family member 8A)
- POLR1C (RNA polymerase I and III subunit C)
- SERPINA1 (serpin family A member 1)
- SLC29A1 (solute carrier family 29 member 1 (Augustine blood group))
- SLC38A1 (solute carrier family 38 member 1)
- SPINT2 (serine peptidase inhibitor, Kunitz type 2)
- SQSTM1 (sequestosome 1)
- TNNT1 (troponin T1, slow skeletal type)
- TRIM2 (tripartite motif containing 2)
- TXNIP (thioredoxin interacting protein)
- UCP2 (uncoupling protein 2)
- VAMP8 (vesicle associated membrane protein 8)
- VGLL1 (vestigial like family member 1)
